# BRD-K25731886_-666_SKB_24.0_h_10.0_um

Organism: Homo sapiens
Source: Harmonizome dataset LINCS L1000 CMAP Signatures of Differentially Expressed Genes for Small Molecules
Set type: small molecule perturbation
Association: gene-small molecule associations by differential expression of gene following small molecule perturbation
Measurement: gene expression by L1000 assay

Increased expression (96):
1060P11.3 ABCB6 ACADM AGR2 AKR1B10 ALDH3A1 AQP3 ATP2A3 BAMBI CA12 CADM1 CARMIL1 CAT CCL19 CD24 CDKN1B CES1 CLSTN1 COL18A1 COL6A1 CRIP1 CSGALNACT1 DCT DMD EDN1
EFNB2 EGF ETV1 FKBP11 FUCA1 FZD7 G0S2 GET1 GMNN GRB14 GRWD1 GULP1 HGD HSPA1A IL1R2 IL4R IL6R INSIG1 KAT6B KRT15 KRT5 KYNU LMO4 LRPAP1 LRRN3
LTF MBNL2 MEIS1 MYCBP2 NFE2L2 NFIB NTRK2 ODC1 P2RY14 PARP1 PDE4B PDLIM5 PEG10 PFN2 PRKACB PRKAR2B PRKCD PRKCQ PSD3 RBM47 RCHY1 RDH11 RRP1B SCARB1 SERPINB2
SFRP1 SLBP SLC16A7 SLC25A46 SLC75A1 SPARCL1 SPEN STAMBP STAR SYNE1 TACSTD2 TCF4 TFF1 TFPI2 THAP11 THBS4 TPPP3 UAP1 UBE2L6 USP33 WFDC2

Decreased expression (42):
- ACOT9 (acyl-CoA thioesterase 9)
- AHNAK (AHNAK nucleoprotein)
- ANXA1 (annexin A1)
- ATRNL1 (attractin like 1)
- CHRNA1 (cholinergic receptor nicotinic alpha 1 subunit)
- COX7A2 (cytochrome c oxidase subunit 7A2)
- CTSH (cathepsin H)
- CXCL10 (C-X-C motif chemokine ligand 10)
- CXCL14 (C-X-C motif chemokine ligand 14)
- DENND1B (DENN domain containing 1B)
- DNAJA3 (DnaJ heat shock protein family (Hsp40) member A3)
- EIF5 (eukaryotic translation initiation factor 5)
- EPB41L3 (erythrocyte membrane protein band 4.1 like 3)
- GPX1 (glutathione peroxidase 1)
- GSTT1 (glutathione S-transferase theta 1)
- HBD (hemoglobin subunit delta)
- HNMT (histamine N-methyltransferase)
- HOPX (HOP homeobox)
- IFITM1 (interferon induced transmembrane protein 1)
- IL7R (interleukin 7 receptor)
- KRT20 (keratin 20)
- LST1 (leukocyte specific transcript 1)
- MACF1 (microtubule actin crosslinking factor 1)
- MACROH2A1 (macroH2A.1 histone)
- MAFF (MAF bZIP transcription factor F)
- NELL2 (neural EGFL like 2)
- NRIP3 (nuclear receptor interacting protein 3)
- PLIN2 (perilipin 2)
- PRDX2 (peroxiredoxin 2)
- RBM3 (RNA binding motif protein 3)
- RFNG (RFNG O-fucosylpeptide 3-beta-N-acetylglucosaminyltransferase)
- RNF128 (ring finger protein 128)
- S100A10 (S100 calcium binding protein A10)
- SATB2 (SATB homeobox 2)
- SLC6A8 (solute carrier family 6 member 8)
- SPARC (secreted protein acidic and cysteine rich)
- SPINK1 (serine peptidase inhibitor Kazal type 1)
- SUPV3L1 (Suv3 like RNA helicase)
- TNFAIP6 (TNF alpha induced protein 6)
- TUBB2A (tubulin beta 2A class IIa)
- TYROBP (transmembrane immune signaling adaptor TYROBP)
- VAT1 (vesicle amine transport 1)
